# famprofazone-3834

Organism: Homo sapiens
Source: Harmonizome dataset CMAP Signatures of Differentially Expressed Genes for Small Molecules
Set type: small molecule perturbation
Association: gene-small molecule associations by differential expression of gene following small molecule perturbation
Measurement: gene expression by microarray

Increased expression (98):
- SLCO4C1 (solute carrier organic anion transporter family member 4C1)
- MGC2889 (uncharacterized protein MGC2889)
- KLRA1P (killer cell lectin like receptor A1, pseudogene)
- XIAP (X-linked inhibitor of apoptosis)
- PIK3IP1 (phosphoinositide-3-kinase interacting protein 1)
- IRF9 (interferon regulatory factor 9)
- TMOD2 (tropomodulin 2)
- PLEKHG3 (pleckstrin homology and RhoGEF domain containing G3)
- BMP15 (bone morphogenetic protein 15)
- GAST (gastrin)
- CPA4 (carboxypeptidase A4)
- ADORA1 (adenosine A1 receptor)
- COL13A1 (collagen type XIII alpha 1 chain)
- MACF1 (microtubule actin crosslinking factor 1)
- ICAM1 (intercellular adhesion molecule 1)
- MGAM (maltase-glucoamylase)
- FAM120C (family with sequence similarity 120 member C)
- BDNF (brain derived neurotrophic factor)
- TBC1D8 (TBC1 domain family member 8)
- DDX60 (DExD/H-box helicase 60)
- HERC5 (HECT and RLD domain containing E3 ubiquitin protein ligase 5)
- IL1B (interleukin 1 beta)
- COL1A1 (collagen type I alpha 1 chain)
- GPRIN2 (G protein regulated inducer of neurite outgrowth 2)
- CDO1 (cysteine dioxygenase type 1)
- MAOB (monoamine oxidase B)
- SYCE1L (synaptonemal complex central element protein 1 like)
- CACNA1H (calcium voltage-gated channel subunit alpha1 H)
- SLC48A1 (solute carrier family 48 member 1)
- ATN1 (atrophin 1)
- PRDX2 (peroxiredoxin 2)
- TCF25 (TCF25 ribosome quality control complex subunit)
- CASP1 (caspase 1)
- AGAP2 (ArfGAP with GTPase domain, ankyrin repeat and PH domain 2)
- TNFRSF25 (TNF receptor superfamily member 25)
- HTR2A (5-hydroxytryptamine receptor 2A)
- CXCL6 (C-X-C motif chemokine ligand 6)
- PDIA2 (protein disulfide isomerase family A member 2)
- NR6A1 (nuclear receptor subfamily 6 group A member 1)
- GPER1 (G protein-coupled estrogen receptor 1)
- SLURP1 (secreted LY6/PLAUR domain containing 1)
- FRMD1 (FERM domain containing 1)
- RNASE4 (ribonuclease A family member 4)
- SLC7A11 (solute carrier family 7 member 11)
- HPGD (15-hydroxyprostaglandin dehydrogenase)
- NRXN3 (neurexin 3)
- IFIT1 (interferon induced protein with tetratricopeptide repeats 1)
- S100A12 (S100 calcium binding protein A12)
- MEGF8 (multiple EGF like domains 8)
- NOVA2 (NOVA alternative splicing regulator 2)
- TRIM2 (tripartite motif containing 2)
- TDRD12 (tudor domain containing 12)
- TBX3 (T-box transcription factor 3)
- FADS2 (fatty acid desaturase 2)
- HCRTR2 (hypocretin receptor 2)
- TTLL1 (TTL family tubulin polyglutamylase complex subunit L1)
- A2M (alpha-2-macroglobulin)
- LAMP1 (lysosome associated membrane protein 1)
- CTSZ (cathepsin Z)
- NEDD4L (NEDD4 like E3 ubiquitin protein ligase)
- TTC38 (tetratricopeptide repeat domain 38)
- RFPL1 (ret finger protein like 1)
- KRT19P2 (keratin 19 pseudogene 2)
- GFI1 (growth factor independent 1 transcriptional repressor)
- SLC16A5 (solute carrier family 16 member 5)
- PLA2G4C (phospholipase A2 group IVC)
- SLC7A8 (solute carrier family 7 member 8)
- POPDC3 (popeye domain cAMP effector 3)
- SWAP70 (switching B cell complex subunit SWAP70)
- RPL35A (ribosomal protein L35a)
- PSCA (prostate stem cell antigen)
- FEZ1 (fasciculation and elongation protein zeta 1)
- WNT10B (Wnt family member 10B)
- CPLANE2 (ciliogenesis and planar polarity effector complex subunit 2)
- NFKB2 (nuclear factor kappa B subunit 2)
- FOXG1 (forkhead box G1)
- INHBE (inhibin subunit beta E)
- SCUBE3 (signal peptide, CUB domain and EGF like domain containing 3)
- CHODL (chondrolectin)
- IFI6 (interferon alpha inducible protein 6)
- IFITM1 (interferon induced transmembrane protein 1)
- RHOH (ras homolog family member H)
- OAS1 (2'-5'-oligoadenylate synthetase 1)
- CHI3L2 (chitinase 3 like 2)
- AGFG2 (ArfGAP with FG repeats 2)
- PCDHA5 (protocadherin alpha 5)
- FUT6 (fucosyltransferase 6)
- RUNX1 (RUNX family transcription factor 1)
- KCNAB2 (potassium voltage-gated channel subfamily A regulatory beta subunit 2)
- RIGI (RNA sensor RIG-I)
- THRB (thyroid hormone receptor beta)
- WHRN (whirlin)
- KLHL25 (kelch like family member 25)
- ING4 (inhibitor of growth family member 4)
- CTIF (cap binding complex dependent translation initiation factor)
- ACVR1B (activin A receptor type 1B)
- PLAC4 (placenta associated 4)
- FAXDC2 (fatty acid hydroxylase domain containing 2)

Decreased expression (97):
- GNA13 (G protein subunit alpha 13)
- MTERF4 (mitochondrial transcription termination factor 4)
- TCP10L3 (t-complex 10 like 3 (pseudogene))
- IFT54 (intraflagellar transport 54)
- ZNF358 (zinc finger protein 358)
- TONSL (tonsoku like, DNA repair protein)
- ZMAT4 (zinc finger matrin-type 4)
- NEAT1 (nuclear paraspeckle assembly transcript 1)
- FKBP5 (FKBP prolyl isomerase 5)
- ZNF446 (zinc finger protein 446)
- ANKRD2 (ankyrin repeat domain 2)
- CRYBB2P1 (crystallin beta B2 pseudogene 1)
- MCOLN1 (mucolipin TRP cation channel 1)
- AHNAK2 (AHNAK nucleoprotein 2)
- F3 (coagulation factor III, tissue factor)
- ZBTB33 (zinc finger and BTB domain containing 33)
- SKIC2 (SKI2 subunit of superkiller complex)
- SLC7A2 (solute carrier family 7 member 2)
- ARHGEF16 (Rho guanine nucleotide exchange factor 16)
- PLA2G3 (phospholipase A2 group III)
- MEFV (MEFV innate immunity regulator, pyrin)
- PLAAT4 (phospholipase A and acyltransferase 4)
- ADAM15 (ADAM metallopeptidase domain 15)
- SLC52A1 (solute carrier family 52 member 1)
- AMPD1 (adenosine monophosphate deaminase 1)
- CD80 (CD80 molecule)
- CCDC71 (coiled-coil domain containing 71)
- TRIM25 (tripartite motif containing 25)
- STARD8 (StAR related lipid transfer domain containing 8)
- H4C4 (H4 clustered histone 4)
- KRT16 (keratin 16)
- GPATCH2L (G-patch domain containing 2 like)
- TUBA4B (tubulin alpha 4b)
- FUZ (fuzzy planar cell polarity protein)
- FLT4 (fms related receptor tyrosine kinase 4)
- IPO8 (importin 8)
- PMEL (premelanosome protein)
- PDK1 (pyruvate dehydrogenase kinase 1)
- ZNF639 (zinc finger protein 639)
- C8orf44 (chromosome 8 putative open reading frame 44)
- MBTPS2 (membrane bound transcription factor peptidase, site 2)
- JMJD4 (jumonji domain containing 4)
- TUBA3C (tubulin alpha 3c)
- SH3TC1 (SH3 domain and tetratricopeptide repeats 1)
- ZNF484 (zinc finger protein 484)
- TRAF4 (TNF receptor associated factor 4)
- ATG16L1 (autophagy related 16 like 1)
- C10orf95 (chromosome 10 open reading frame 95)
- EPHB6 (EPH receptor B6)
- IDI2-AS1 (IDI2 antisense RNA 1)
- ITPKB (inositol-trisphosphate 3-kinase B)
- ALOX15 (arachidonate 15-lipoxygenase)
- GNA14 (G protein subunit alpha 14)
- WDR33 (WD repeat domain 33)
- SLC39A1 (solute carrier family 39 member 1)
- VCPIP1 (valosin containing protein interacting protein 1)
- CENPO (centromere protein O)
- CDKL3 (cyclin dependent kinase like 3)
- DYSF (dysferlin)
- ZNF862 (zinc finger protein 862)
- IFNA14 (interferon alpha 14)
- STON1 (stonin 1)
- ZNF428 (zinc finger protein 428)
- FRS2 (fibroblast growth factor receptor substrate 2)
- LSM14B (LSM family member 14B)
- EEF2KMT (eukaryotic elongation factor 2 lysine methyltransferase)
- OVOL1 (ovo like transcriptional repressor 1)
- B3GNT3 (UDP-GlcNAc:betaGal beta-1,3-N-acetylglucosaminyltransferase 3)
- S100A9 (S100 calcium binding protein A9)
- FGF4 (fibroblast growth factor 4)
- KIFC1 (kinesin family member C1)
- C22orf46P (chromosome 22 open reading frame 46, pseudogene)
- CGREF1 (cell growth regulator with EF-hand domain 1)
- KRI1 (KRI1 homolog)
- RNF25 (ring finger protein 25)
- MC1R (melanocortin 1 receptor)
- HSD17B14 (hydroxysteroid 17-beta dehydrogenase 14)
- SCYL2 (SCY1 like pseudokinase 2)
- UPK2 (uroplakin 2)
- PLCD1 (phospholipase C delta 1)
- DOK1 (docking protein 1)
- BHLHE41 (basic helix-loop-helix family member e41)
- OLFML2A (olfactomedin like 2A)
- EHMT1 (euchromatic histone lysine methyltransferase 1)
- CALML5 (calmodulin like 5)
- DNM1 (dynamin 1)
- CNGB3 (cyclic nucleotide gated channel subunit beta 3)
- GPR21 (G protein-coupled receptor 21)
- GNL1 (G protein nucleolar 1)
- SLC2A6 (solute carrier family 2 member 6)
- EFNA3 (ephrin A3)
- DEF6 (DEF6 guanine nucleotide exchange factor)
- ASAP1-IT1 (ASAP1 intronic transcript 1)
- FMOD (fibromodulin)
- NPM3 (nucleophosmin/nucleoplasmin 3)
- BTBD8 (BTB domain containing 8)
- IL12RB1 (interleukin 12 receptor subunit beta 1)
